Organism: Mus musculus
Source: Enrichr library Aging Perturbations from GEO
Set type: genes differentially expressed between older and younger samples
Resource: http://www.ncbi.nlm.nih.gov/geo/

Up-regulated or higher (216):
2610042L04Rik, 3110040M04Rik, 5830417I10Rik, 9530091C08Rik, Abca4, Abcb1a, Adgra3, Adgrg2, Adgrl4, Ahnak2, AK129341, Alcam, Aldh1a1, Ampd3, Arhgap29, Arhgef28, Art4, Atp10a, Bhlhe40, Bhlhe41, Bmp4, Bmpr1a, Btg2, Casp4, Cavin2,
Ccdc112, Ccdc82, Ccl2, Cd53, Cd55, Cd74, Cdk6, Chrm3, Clca1, Clca2, Clec12b, Clec1a, Clec1b, Clec9a, Clu, Cpne8, Cyp2d10, Cysltr2, Ddx3y, Dennd4a, Dnm3, Dock9, Ecscr, Egr1, Egr2,
Ehd3, Eif2s3y, Enpp5, F11r, F630111L10Rik, Fam169a, Fam184a, Fap, Fetub, Ffar2, Fhdc1, Fhl1, Fimp1, Fscn3, Fyb1, GM10850, Gm12185, Gm14434, Gm1604b, Gm20831, Gm2237, Gm3002, Gm4553, Gm4787, Gm4841,
Gm5589, Gm7609, GMCL1L, Gpr183, Gpr63, Gpr84, Gpr87, Gsta5, Gstm1, Gstm2, Gvin-ps3, Gvin-ps6, Gvin1, Hnrnpa3, Hoxb8, Hpgds, Igsf10, Iigp1c, Il1rapl2, Il2rg, Isl1, Itga6, Itgb3, Jam2, Kcnip3,
Kdm5d, Klhl4, Klrb1c, Krtap5-2, Krtap5-3, Lbh, Lonrf3, Lpar6, Lpl, Lrrn1, Mab21l2, Magi2, Map1b, Mir103-2, Mir129-1, Mir181d, Mir207, Mir211, Mir22, Mir23b, Mir301b, Mir341, Mir350, Mir383, Mir667,
Mir674, Mllt3, Mmp14, Mmrn1, Mrgpra2a, Mrgpra9, Mt1, Mt2, Muc13, Myo1e, Myo1d, Myof, Naaladl2, Nckap1, Ndrg1, Nefh, Neo1, Nfkbiz, Nova1, Nr4a2, Nrg4, Nupr1, Or10g1, Or56b1, Or8b42,
Or8b53, Osbpl8, Osmr, P2ry13, Pate11, Pbx1, Pbx3, Pcdhb16, Pgr, Phf11d, Plcl1, Plek, Plscr1, Plscr2, Plscr4, Prcp, Prkca, Ptger4, Ptgs2, Ptprk, Rdh10, Resf1, Rian, Rock2, Rorb,
Runx1t1, Sbspon, Selp, Sema7a, Serpinb8, Sfrp1, Slc14a1, Slc16a4, Gda, Smok3a, Snora23, Sp140l1, St6galnac1, Stom, Sult1a1, Sytl5, Tacstd2, Tbc1d32, Tc2n, Tceanc2, Tdrd9, Tgtp1, Tlcd4, Tm4sf1, Tmem215,
Tmem47, Tnfrsf26, Tnfsf10, Tox, Trim56, Trpc1, Uty, Vldlr, Vmn1r149, Vwf, Zbtb20, Pex1, Zfp36l1, Zfp654, Zfp975, Zg16

Down-regulated or lower (384):
1700048O20Rik, 3010003L21Rik, 4930447C04Rik, 4930529C04Rik, 9030619P08Rik, Acot10, Adgre4, Adrb2, AF357355, Ahsp, Ak4, Akip1, Akr1c12, Akr1c13, Akr1c19, Aldoc, Anpep, Anxa2, Arhgap15, Arhgap30, Arhgap4, Arpc5l, Arxes2, As3mt, B330016D10Rik,
Bag2, BC005685, Bcs1l, Bet1, Bex2, Bnip3, Borcs7, Brip1, Bub1, C330018D20Rik, Camkmt, Capsl, Ccdc43, Ccne2, Ccng2, Ccrl2, Cct3, Cd34, Cd37, Cd48, Cd52, Cd69, Cd86, Cdc25a, Cdc25c,
Cdk1, Cdk2, Cdk2ap1, Cenpa, Cenph, Cenpi, Cenpk, Cenpp, Cenps, Cenpw, Cep55, Cep57l1, Chad, Chchd3, Chek1, Cks2, Clec12a, Clec4b1, Clnk, Cnot9, Commd3, Cops3, Cops4, Cox16, Crip1,
Csf2rb, Cstb, Ctnnbl1, Ctss, Cyp11a1, Ddx39a, Defa3, Degs1, Dhfr, Dhrs7, Dlgap5, Dmac1, Dnajc15, Dscc1, Dtl, Ebi3, Ebp, Ect2, Eepd1, Efcab7, Ehd4, Elovl5, Elp5, Emc6, Emcn,
Epb41l3, Ercc6l, Ern1, Fabp5, Fam72a, Fbxo5, Fdps, Fignl1, Fkbp14, Flt3, Fmc1, Fthl17e, G530011O06Rik, Gch1, Gdap2, Gdpd3, Gemin6, Ggh, Gimap7, Gins1, Glrx, Glrx5, Gm20852, Gm4924, Gm5424,
Gmnn, Gna15, Gp5, Gpr65, Gria3, Gsta4, Gstk1, H2ac4, H2ac6, H3c15, H4c8, Hbb-bt, Hddc2, Hells, Hexd, Hey1, Higd1a, Hormad2, Hscb, Hspa8, Idi1, Ifit3b, Ift22, Ift25, Igf2bp2,
Il12rb2, Il15, Il18r1, Il1rl2, Impa1, Itgam, Itm2a, Kazald1, Klk1b22, Kntc1, Kynu, Ldb2, Lgals1, Lhcgr, Lig1, Lipo1, Lrp12, Lsm5, Ltb, Ly9, Ly96, Lyrm7, Macroh2a2, Magea3, Magohb,
Maip1, Mamdc2, Maoa, Mcm5, Mcm6, Mcm7, Med11, Med21, Mettl28, Mgst1, Milr1, Mir18, Mir223, Mir374b, Mir99a, Mnd1, Mrpl13, Mrpl20, Mrpl32, Mrpl35, Mrpl50, Mrps21, Ms4a6b, Mtbp, Mthfd2,
Myh10, Myl10, Ncapg, Ncoa4, Drg1, Ndufa3, Ndufb6, Ndufb9, Neil3, Nenf, Nfkbib, Nfyb, Nme4, Nrk, Nucb2, Nudt1, Nudt11, Nup133, Nup35, Nutf2-ps1, Or1o3, Or4k42, Or5h23, Or8g30, Oser1,
Otulinl, Oxnad1, P2ry10, Parvg, Pbk, Pcbd1, Pde7b, Pdgfc, Pgrmc1, Pheta2, Phldb2, Phtf1os, Pak1, Plac8, Plxdc2, Pola2, Pole, Polr2d, Polr2j, Polr3c, Pradc1, Prdx4, Prim1, Prmt1, Psmg2,
Ptgr1, Ptpn7, Racgap1, Rala, Ramp1, Rarres1, Rbp1, Rer1, Rfc2, Rfc4, Rhag, Rhox4g, Rida, Rnase12, Rnase6, Rnpep, Rny1, Rny3, Rpa3, Rras2, S100a9, Sap18b, Satb1, Cd36, Scd2,
Scrn1, Sdhb, Selenoh, Sell, Selplg, Sla, Serpinb9, Serpini1, Sf3b5, Sgce, Shcbp1, Slc25a19, Smarca1, Smarcb1, Smim26, Smim48, Snora20, Snora41, Snord118, Snord16a, Snord33, Snord34, Snord35b, Snord38a, Snord3a,
Snord53, Snord68, Snord7, Snrnp25, Snrnp27, Snrpa1, Socs2, Spaca1, Spag5, Spart, Spata24, Spc25, Spire1, Srm, Srp54c, St3gal5, Stard3nl, Stil, Stox2, Stx8, Tal2, Tap1, Tasl, Tcp10a, Ten1,
Tex38, Tex52, Thap1, Thap2, Thap6, Thbs1, Thyn1, Tipin, Tmed4, Tmem107, Tmem128, Tmem147, Tmem243, Tmem267, Tmem69, Tnfsf9, Tomm5, Tpx2, Trappc2, Tsen15, Tspan5, Tspan6, Tspan8, Tst, Tstd3,
Ttk, Tuba3b, Tufm, Tyrobp, Ube2a, Ube2r2, Uhrf1, Umps, Upp1, Uqcc2, Uqcr10, Uqcrq, Usp10, Utp18, Uxt, Vegfc, Vmn2r123, Vpreb1a, Wdr47, Wdr5, Xist, Xlr, Rad51, Xrcc5, Ykt6,
Zbtb8os, Zcwpw1, Zfp1008, Zfp558, Zfp637, Zfp667, Zfp719, Zfp882, Zfp986

Gene set: Mouse hematopoietic stem cells 6 weeks vs 88 weeks GSE48893 aging:224
Study: GSE48893
